Organism: Homo sapiens
Source: Enrichr library LINCS L1000 Chem Pert
Set type: genes differentially expressed after treatment with a drug or compound
Resource: https://clue.io/

Up-regulated or higher (79):
ABCA5 ABCA6 ACSF2 ACTL8 AKT1 ALDOA ALMS1 ALOX5AP ANGEL2 ANKRD12 AQP1 ARHGAP26 ARHGEF17 ARID4B ASPN ATP5MG ATP5MJ AZU1 B3GALT1 BABAM2 BNC2 CACNA1G CALM1 CAPN10 CD81
CDKN2D CEP85 CLEC1B CLN3 CMAS COX7A2 CRADD CRAT CRB1 CREB1 CREBBP CRY2 CYLD DCAF11 DDR2 EP300 ETHE1 ETV2 EYA2 FAM149B1 FAM53B FBXO9 FFAR2 FKBP1A GLO1
GYG2 HESX1 HOMER2 HOXB8 ITGA8 ITGBL1 JPT2 KAT7 KHDRBS3 LHCGR LMO4 MLN NOL3 NPHP4 NPRL3 NUDT9 P2RY2 PKP3 PMP22 PPP2R5D PRY RASGRF1 RFC5 SMYD3 TBC1D1
XBP1 XK ZNF783 ZNHIT2

Down-regulated or lower (62):
- GUCY1A2 (guanylate cyclase 1 soluble subunit alpha 2)
- ERVMER34-1 (endogenous retrovirus group MER34 member 1, envelope)
- CHST3 (carbohydrate sulfotransferase 3)
- CDC42EP3 (CDC42 effector protein 3)
- CYP51A1 (cytochrome P450 family 51 subfamily A member 1)
- EIF3H (eukaryotic translation initiation factor 3 subunit H)
- GABRG2 (gamma-aminobutyric acid type A receptor subunit gamma2)
- ARL1 (ARF like GTPase 1)
- DSG2 (desmoglein 2)
- QTMAN (queuosine-tRNA mannosyltransferase)
- EED (embryonic ectoderm development)
- TRAM2 (translocation associated membrane protein 2)
- DAXX (death domain associated protein)
- SRC (SRC proto-oncogene, non-receptor tyrosine kinase)
- ATP7A (ATPase copper transporting alpha)
- CADM3 (cell adhesion molecule 3)
- ANO10 (anoctamin 10)
- EGFR (epidermal growth factor receptor)
- AGGF1 (angiogenic factor with G-patch and FHA domains 1)
- PRKACA (protein kinase cAMP-activated catalytic subunit alpha)
- SATB1 (SATB homeobox 1)
- PIP4K2B (phosphatidylinositol-5-phosphate 4-kinase type 2 beta)
- CCND2 (cyclin D2)
- GAP43 (growth associated protein 43)
- RAB31 (RAB31, member RAS oncogene family)
- TIMP2 (TIMP metallopeptidase inhibitor 2)
- BATF (basic leucine zipper ATF-like transcription factor)
- COX5B (cytochrome c oxidase subunit 5B)
- DNAJC9 (DnaJ heat shock protein family (Hsp40) member C9)
- ANKRD36BP2 (ankyrin repeat domain 36B pseudogene 2)
- TARBP1 (tRNA guanosine 2 -O-methyltransferase TARBP1)
- FOLH1 (folate hydrolase 1)
- CD86 (CD86 molecule)
- HLA-DQB1 (major histocompatibility complex, class II, DQ beta 1)
- IL1B (interleukin 1 beta)
- TEDC2 (tubulin epsilon and delta complex 2)
- ATP6V1D (ATPase H+ transporting V1 subunit D)
- ABHD2 (abhydrolase domain containing 2, acylglycerol lipase)
- ARHGAP26 (Rho GTPase activating protein 26)
- AMH (anti-Mullerian hormone)
- CHMP6 (charged multivesicular body protein 6)
- COASY (Coenzyme A synthase)
- KIF14 (kinesin family member 14)
- ADGRE3 (adhesion G protein-coupled receptor E3)
- GFI1B (growth factor independent 1B transcriptional repressor)
- P4HA2 (prolyl 4-hydroxylase subunit alpha 2)
- CHRNA4 (cholinergic receptor nicotinic alpha 4 subunit)
- GPX7 (glutathione peroxidase 7)
- TGFBR2 (transforming growth factor beta receptor 2)
- ALOX12B (arachidonate 12-lipoxygenase, 12R type)
- BABAM2 (BRISC and BRCA1 A complex member 2)
- ATP8B4 (ATPase phospholipid transporting 8B4 (putative))
- JMJD6 (jumonji domain containing 6, arginine demethylase and lysine hydroxylase)
- CETP (cholesteryl ester transfer protein)
- H2AC6 (H2A clustered histone 6)
- CDK2 (cyclin dependent kinase 2)
- LHFPL6 (LHFPL tetraspan subfamily member 6)
- GFER (growth factor, augmenter of liver regeneration)
- ANK2 (ankyrin 2)
- MYL9 (myosin light chain 9)
- ALOX12 (arachidonate 12-lipoxygenase, 12S type)
- DTNB (dystrobrevin beta)

Gene list: CPC006 VCAP 24H-bms-536924-11.1
